Set: CRCGN013_HEPG2_24H:M09
Species: Homo sapiens
Database: Harmonizome dataset Carcinogenome Chemical Perturbation Carcinogenicity Signatures
Description: dipropylene glycol 10.1 um perturbation at 24 h in HEPG2 (Carcinogenome)
Set type: small molecule perturbation
Association: gene-small molecule perturbation associations by differential expression of gene following small molecule perturbation
Measurement: gene expression by L1000 assay

Increased expression (14):
ATP11B, BACE2, GSTZ1, MYLK, ABCC5, MICALL1, FOS, DCUN1D4, ZNF589, IKBKE, TBP, BIRC2, TBXA2R, PYCR1

Decreased expression (11):
DHRS7, GOLT1B, CDKN1B, DNM1L, PTPRK, ZNF586, AZGP1, TXNDC9, GLOD4, CCNB1, HSD17B11
